PAX3 siRNA GSE31912 mcf7:131
Homo sapiens, Enrichr library MCF7 Perturbations from GEO

Study: GSE31912
Set type: genes differentially expressed in MCF7 cells after a perturbation
Resource: http://www.ncbi.nlm.nih.gov/geo/

Up-regulated or higher (295):
AADACL2, ABCA7, ABCC2, ABHD8, ACY1, ADAMTSL2, ADIRF, ADORA1, AGXT2, AKR1C6P, ANGPTL8, AQP1, AQP5, ASB12, ASB8, ASS1, ATOH1, ATP4A, ATP5MC2, ATP6V0E2-AS1, B3GALT6, BOLA3-DT, BRME1, BTNL8, C11orf16,
C18orf15, C1R, C20orf203, C20orf204, C20ORF66, CCDC70, CCK, CCNG1, CCR10, CCR3, CDA, CDK5R2, CDX2, CELP, CEP72, CHI3L2, CHRND, CHST8, CIMIP2A, CLEC10A, CLMP, CLPS, CMA1, CNGA4, CNTD1,
COL17A1, COLEC11, CRCT1, CRLF1, CRYAA, CRYBA1, CTRB1, CXorf51A, CYP11A1, CYP2F1, CYSRT1, DACT1, DAPL1, DCLRE1A, DENND2B, DMRTA1, DPPA5P4, DSPP, DUX1, EDA2R, EOMES, EPHB6, EPN2-AS1, ERICH4, ERICH6,
ERLN, ERVFRD-1, ETV2, FAM162B, FAM186B, FAM222A-AS1, FAM236A, FAR2P1, FBLN7, FCRLB, FGF14-IT1, FGF21, FLJ14100, FLJ23865, FLJ44896, FMO2, FN3K, FOXR1, FRMPD3, GADD45G, GAL3ST2, GCHFR, GGTLC2, GJD4, GK2,
GLRA1, GMFG, GOLGA6L10, GOLGA7B, GPR146, GTF2H3, GZMM, H1-1, H1-4, H2BW2, HAMP, HAPLN2, HBZ, HGC6.3, HHATL, HRCT1, HSD17B2, HSPB2, IGF2-AS, IGFALS, IGSF21, IL17F, IL2RG, INMT, IQCH-AS1,
ITIH4, KCNIP2-AS1, KCNJ18, KCNQ2, KHDC1L, KIF12, KIRREL2, KLKB1, KMT5C, KRT14, LAIR2, LAMA5-AS1, LENG9, LHX1, LIMS2, LINC00293, LINC00520, LINC00685, LINC00698, LINC01551, LINC01963, LOC100129463, LOC100129617, LOC100130264, LOC100130456,
LOC100132051, LOC100133089, LOC100133116, LOC100134445, LOC100287241, LOC100287587, LOC100288009, LOC100288104, LOC100289045, LOC100290278, LOC100293553, LOC100505478, LOC100505490, LOC100505928, LOC100506493, LOC100507110, LOC100507675, LOC101927181, LOC101928973, LOC147004, LOC220077, LOC283588, LOC284933, LOC340178, LOC340357,
LOC388942, LOC645321, LOC729164, LOC93444, LRRC3, LRRC73, MAD2L1BP, MAP1LC3B2, MAT2A, MEF2B, MMP9, MSC, MTA2, MYH3, NACAD, NCF1, NEBL-AS1, NMUR1, NOVA2, NPBWR1, NR5A1, NXT1, OR10A4, OR14J1, OR7E19P,
ORM1, OSTM1-AS1, PAGE1, PAK6-AS1, PARP3, PCDHA10, PDCD4-AS1, PDE6A, PDE6G, PDHA2, PEBP4, PHETA2, PHGDH, PLA2G2D, POMC, PPY2P, PRKAG3, PRRX2, PRSS2, PSMD6-AS2, PZP, RAB3IL1, RBM12B-AS1, RBM14, RBM15,
REG3G, RGPD2, RHCG, RIBC2, RIPK3, RIPPLY2, RNF25, RNF43, RPL3L, RPS6KL1, RTN4RL2, S1PR4, SACK1C-AS1, SARS2, SCGB1D2, SCT, SEL1L2, SEMA3G, SFTPA2, SLC14A2-AS1, SLC16A1-AS1, SLC22A1, SLC4A3, SLC5A11, SNORA28,
SORCS2, SOX21, SOX8, SP5, SPANXC, SPMIP5, SPMIP6, SPRR2B, SRSF6, SSC5D, STRADB, TCF15, TCN1, TEKT2, TMEM130, TMEM176A, TMEM277P, TMEM31, TMEM44-AS1, TNNI2, TNNI3K, TNNT1, TPO, TRPV4, TSPOAP1-AS1,
TULP1, TYMSOS, TYROBP, UCN3, UFSP1, USH1G, USP26, VCX2, VWCE, WDR93, WNT1, WNT10A, ZBTB7C-AS2, ZCCHC13, ZNF213, ZNF22-AS1, ZNF329, ZNF850, ZNHIT2, ZRSR2P1

Down-regulated or lower (305):
ABCA11P, ABHD17C, ABRAXAS1, ACAD8, ACOT9, ADAM1A, ADAM2, ADAM21P1, ADGRF4, AGR2, AGR3, AKR1C3, ALDH2, ANKRD13C, ARHGDIA, ARHGEF39, ARL14EP, ARMC8, ARRB2, ARRDC3, ASCL1, ATP1B1, BCCIP, BCKDK, BLMH,
BLNK, BMP2, BST2, C14orf132, C15orf40, C22orf39, C2CD2, C6orf136, C6orf141, CA2, CALR, CASTOR3P, CCDC183, CCDC7, CCNE2, CCSER1, CDCA7L, CDH18, CEACAM6, CENPC, CENPH, CENPI, CENPT, CFAP44, CHIC2,
CHRDL1, CHST14, CLSTN2, CMPK2, CNOT12, COG3, CORO7, CPAMD8, CTBS, CYP4Z2P, DBIL5P, DCAF17, DCP1B, DDX19B, DERA, DISC1, DKFZp434L192, DMXL1, DNA2, DNAJB14, DRD1, DTD2, EGF, EID2B, EIF2AK1,
EIF3J-DT, EIF4E3, EIF4EBP3, EIF5A2, ELMO1, EML1, ENO2, ENY2, ERP27, ETNK1, FAM216A, FAM226B, FAM76B, FANCL, FAR2P2, FBXO16, FCHSD2, FGF13, FKBP1B, FLJ41455, FLRT3, FRAT1, GAN, GBE1, GBP3,
GGA3, GLCE, GPC4, H2BC21, H3C6, H4C5, H4C8, HCAR3, HDC, HEATR5A, HHEX, HINT3, HLA-DMB, HMCN1, HNRNPLL, HOMER2, HOXA5, HSPA13, HSPA4L, ID1, IFI44, IFT74, IGKV3D-15, IK, IMPA1,
INPP4B, INTS6, IRF2, ISL1, ITPRID2, KBTBD8, KCTD9, KRT6A, LAMP3, LINC00623, LNCAROD, LNPK, LOC100128361, LOC100130837, LOC100132884, LOC100287572, LOC100288092, LOC100288617, LOC100505729, LOC100505730, LOC100505971, LOC100506098, LOC100506497, LOC100506661, LOC100506979,
LOC100507025, LOC100507077, LOC100507214, LOC100507239, LOC100509703, LOC100510224, LOC100510546, LOC100510692, LOC101927204, LOC101929147, LOC114224, LOC284578, LOC284926, LOC285812, LOC389765, LOC727916, LOC730101, MAGI3, MAN2B2, MAP2, MAP7D1, MARCKS, MAS1, MAVS, MBIP,
MED15, MEIG1, MEIS2, MITD1, MNS1, MOSMO, MSL2, MSRB2, MSTO1, MTA1, MUC1, MX2, NAALADL2, NAP1L2, NBEA, NDUFB2-AS1, NELL2, NEMP2, NIFK-AS1, NIPA1, NLK, NME7, NMI, NNT-AS1, NPIPB15,
NR1H3, OGFRL1, OLMALINC, OR7E14P, OXTR, PCDH19, PCDH8, PCDHB10, PCDHB14, PCDHB2, PHF12, PHTF1, PKIB, PLAAT4, POFUT4, POM121L8P, PPIL4, PPP1R21, PRORSD1P, PRRG4, PTPRK, PWWP3B, PXDN, RAB23, RAB31,
RAB5C, RAB9B, RAMP3, RBM12B, RFNG, RLN2, RNF166, RNF208, SAMD9, SASH1, SASS6, SAXO6, SCUBE2, SDC2, SELENOP, SFMBT1, SGK1, SHPRH, SKA1, SLC12A2, SLC25A14, SLC25A40, SLC46A3, SMIM13, SMKR1,
SNORA72, SNRNP48, SNX16, SPAG4, SPAST, SPC25, SPIN2B, SPIN3, SPIN4, SQOR, ST20-AS1, STRN4, SYBU, SYNJ2BP, SYTL4, SYTL5, TARP, TBC1D30, TET1, TFPI2, TIGD1, TLR5, TMEM50A, TNFRSF11B, TNFRSF21,
TNFSF10, TOX2, TREX2, TRMT61B, TTTY13, TWSG1, TXNDC16, UBE2QL1, UGDH, USP20, UTP15, VAV3, VTCN1, WBP2, WDCP, WDR47, ZBED4, ZBED8, ZBTB26, ZBTB34, ZBTB6, ZIC2, ZMYM1, ZNF383, ZNF490,
ZNF597, ZNF766, ZNF780A, ZNF782, ZNF8
